Organism: Homo sapiens
Source: Harmonizome dataset LINCS L1000 CMAP Signatures of Differentially Expressed Genes for Small Molecules
Set type: small molecule perturbation
Association: gene-small molecule associations by differential expression of gene following small molecule perturbation
Measurement: gene expression by L1000 assay

Increased expression (89):
1060P11.3, ABCC3, ALDOC, AREG, BAMBI, BCL2A1, BIRC3, BST2, C6orf62, CCL20, CD52, CD9, CEMIP, CFB, CXCL1, CXCL10, CXCL11, CXCL2, CXCL3, CXCL8, CYTL1, DHRS2, DNAJC12, DRAM1, DUSP5,
DUSP6, EGR1, EGR2, FN1, GBP2, H2AC6, H2BC21, H3C10, HLA-A, ICAM1, IER3, IFI6, IL32, IRF7, ISG15, ISG20, KYNU, LAMB3, LDLR, LTB, LXN, MAFF, MAN2B1, MAOA, MINDY1,
MTSS1, MX1, NFKB2, NFKBIA, OAS1, OAS2, OAS3, P2RX4, PLD3, POLD4, PTGS2, REL, RELB, ROBO1, SAT1, SDC4, SFTPB, SLC12A2, SLC2A6, SMAD3, SOD2, SPARC, STAP2, STAT6, TIMP3,
TIPARP, TNFAIP3, TNFAIP6, TRAF1, TSC22D3, TXNIP, UBE2L6, UCHL1, VCAM1, VEGFA, WDR45, WSB1, XAF1, ZC3H12A

Decreased expression (109):
- RFC2 (replication factor C subunit 2)
- VAV3 (vav guanine nucleotide exchange factor 3)
- POLE2 (DNA polymerase epsilon 2, accessory subunit)
- MCM10 (minichromosome maintenance 10 replication initiation factor)
- ANXA1 (annexin A1)
- CCNF (cyclin F)
- FABP5 (fatty acid binding protein 5)
- SPC25 (SPC25 component of NDC80 kinetochore complex)
- SLC3A1 (solute carrier family 3 member 1)
- ASF1B (anti-silencing function 1B histone chaperone)
- GALNT12 (polypeptide N-acetylgalactosaminyltransferase 12)
- ACTN1 (actinin alpha 1)
- BUB1 (BUB1 mitotic checkpoint serine/threonine kinase)
- LOC100505650
- HPGD (15-hydroxyprostaglandin dehydrogenase)
- TRMT5 (tRNA methyltransferase 5)
- CENPM (centromere protein M)
- TMPO (thymopoietin)
- DKK1 (dickkopf Wnt signaling pathway inhibitor 1)
- GTSE1 (G2 and S-phase expressed 1)
- CENPA (centromere protein A)
- UBE2S (ubiquitin conjugating enzyme E2 S)
- MCM5 (minichromosome maintenance complex component 5)
- CTNNAL1 (catenin alpha like 1)
- NCAPG (non-SMC condensin I complex subunit G)
- NEK2 (NIMA related kinase 2)
- CEP55 (centrosomal protein 55)
- FEN1 (flap structure-specific endonuclease 1)
- KIF15 (kinesin family member 15)
- MCM6 (minichromosome maintenance complex component 6)
- SPON1 (spondin 1)
- PRIM1 (DNA primase subunit 1)
- CDK1 (cyclin dependent kinase 1)
- CDC45 (cell division cycle 45)
- CALM1 (calmodulin 1)
- SMC4 (structural maintenance of chromosomes 4)
- H2AX (H2A.X variant histone)
- SET (SET nuclear proto-oncogene)
- SKA1 (spindle and kinetochore associated complex subunit 1)
- TGFBR3 (transforming growth factor beta receptor 3)
- CDCA4 (cell division cycle associated 4)
- TUBA4A (tubulin alpha 4a)
- ID1 (inhibitor of DNA binding 1)
- LIG1 (DNA ligase 1)
- C5 (complement C5)
- PODXL (podocalyxin like)
- KRT15 (keratin 15)
- CDC25A (cell division cycle 25A)
- CENPF (centromere protein F)
- PRSS23 (serine protease 23)
- AHNAK2 (AHNAK nucleoprotein 2)
- IGFBP3 (insulin like growth factor binding protein 3)
- HOXB7 (homeobox B7)
- HSP90AA1 (heat shock protein 90 alpha family class A member 1)
- BIRC5 (baculoviral IAP repeat containing 5)
- DHRS9 (dehydrogenase/reductase 9)
- AURKB (aurora kinase B)
- FOXM1 (forkhead box M1)
- MYBL2 (MYB proto-oncogene like 2)
- SRSF3 (serine and arginine rich splicing factor 3)
- EIF5 (eukaryotic translation initiation factor 5)
- CCNA2 (cyclin A2)
- MCM4 (minichromosome maintenance complex component 4)
- CPS1 (carbamoyl-phosphate synthase 1)
- RGS2 (regulator of G protein signaling 2)
- CAV1 (caveolin 1)
- SHCBP1 (SHC binding and spindle associated 1)
- CLTB (clathrin light chain B)
- ABHD11 (abhydrolase domain containing 11)
- FANCI (FA complementation group I)
- KIF20A (kinesin family member 20A)
- CKB (creatine kinase B)
- LUM (lumican)
- DLGAP5 (DLG associated protein 5)
- GINS2 (GINS complex subunit 2)
- LSM4 (LSM4 homolog, U6 small nuclear RNA and mRNA degradation associated)
- SCARB1 (scavenger receptor class B member 1)
- TK1 (thymidine kinase 1)
- LMO2 (LIM domain only 2)
- PBK (PDZ binding kinase)
- DEFB1 (defensin beta 1)
- DTL (denticleless E3 ubiquitin protein ligase adapter)
- RAD51AP1 (RAD51 associated protein 1)
- TOP2A (DNA topoisomerase II alpha)
- H2AZ1 (H2A.Z variant histone 1)
- PSPH (phosphoserine phosphatase)
- SCGB2A1 (secretoglobin family 2A member 1)
- ATAD2 (ATPase family AAA domain containing 2)
- PROM1 (prominin 1)
- RFC5 (replication factor C subunit 5)
- DCK (deoxycytidine kinase)
- HMGN3 (high mobility group nucleosomal binding domain 3)
- FGFR3 (fibroblast growth factor receptor 3)
- CALB1 (calbindin 1)
- TRDV3 (T cell receptor delta variable 3)
- HADH (hydroxyacyl-CoA dehydrogenase)
- DHFR (dihydrofolate reductase)
- CEBPD (CCAAT enhancer binding protein delta)
- NET1 (neuroepithelial cell transforming 1)
- CDC6 (cell division cycle 6)
- CDKN2C (cyclin dependent kinase inhibitor 2C)
- KIF11 (kinesin family member 11)
- MKI67 (marker of proliferation Ki-67)
- ZWINT (ZW10 interacting kinetochore protein)
- ICMT (isoprenylcysteine carboxyl methyltransferase)
- ASRGL1 (asparaginase and isoaspartyl peptidase 1)
- E2F8 (E2F transcription factor 8)
- CENPU (centromere protein U)
- PLAGL1 (PLAG1 like zinc finger 1)

Gene list: BRD-K47983010_BX-795_HCC515_24.0_h_10.0_um
